Organism: Homo sapiens
Source: Harmonizome dataset LINCS L1000 CMAP Signatures of Differentially Expressed Genes for Small Molecules
Set type: small molecule perturbation
Association: gene-small molecule associations by differential expression of gene following small molecule perturbation
Measurement: gene expression by L1000 assay

Increased expression (67):
- SOX11 (SRY-box transcription factor 11)
- TUBA4A (tubulin alpha 4a)
- 1060P11.3
- SLC1A1 (solute carrier family 1 member 1)
- MOSPD1 (motile sperm domain containing 1)
- CETN2 (centrin 2)
- RIMS3 (regulating synaptic membrane exocytosis 3)
- DBI (diazepam binding inhibitor, acyl-CoA binding protein)
- GNS (glucosamine (N-acetyl)-6-sulfatase)
- SNN (stannin)
- DNAJB6 (DnaJ heat shock protein family (Hsp40) member B6)
- STXBP1 (syntaxin binding protein 1)
- SUSD4 (sushi domain containing 4)
- DSTN (destrin, actin depolymerizing factor)
- SCPEP1 (serine carboxypeptidase 1)
- PCMT1 (protein-L-isoaspartate (D-aspartate) O-methyltransferase)
- GNAS (GNAS complex locus)
- ROGDI (rogdi atypical leucine zipper)
- OAT (ornithine aminotransferase)
- VAMP1 (vesicle associated membrane protein 1)
- CYB5R1 (cytochrome b5 reductase 1)
- OSBPL10 (oxysterol binding protein like 10)
- RTN2 (reticulon 2)
- WIPI1 (WD repeat domain, phosphoinositide interacting 1)
- SLC2A3 (solute carrier family 2 member 3)
- PAPSS1 (3'-phosphoadenosine 5'-phosphosulfate synthase 1)
- CDH1 (cadherin 1)
- SERPINI1 (serpin family I member 1)
- TXNIP (thioredoxin interacting protein)
- GSDMB (gasdermin B)
- SCGB1D2 (secretoglobin family 1D member 2)
- CXADR (CXADR cell adhesion molecule)
- SLC2A5 (solute carrier family 2 member 5)
- ATP6V1D (ATPase H+ transporting V1 subunit D)
- MT1X (metallothionein 1X)
- DUSP14 (dual specificity phosphatase 14)
- ADD3 (adducin 3)
- BBLN (bublin coiled coil protein)
- KCNK3 (potassium two pore domain channel subfamily K member 3)
- CALD1 (caldesmon 1)
- UCP2 (uncoupling protein 2)
- NEU1 (neuraminidase 1)
- TPST2 (tyrosylprotein sulfotransferase 2)
- PBXIP1 (PBX homeobox interacting protein 1)
- PLA2G15 (phospholipase A2 group XV)
- SAT1 (spermidine/spermine N1-acetyltransferase 1)
- CSRP1 (cysteine and glycine rich protein 1)
- BNIP3L (BCL2 interacting protein 3 like)
- ALOX5 (arachidonate 5-lipoxygenase)
- REEP1 (receptor accessory protein 1)
- SLC24A3 (solute carrier family 24 member 3)
- FDFT1 (farnesyl-diphosphate farnesyltransferase 1)
- GMCL1 (germ cell-less 1, spermatogenesis associated)
- TIMP3 (TIMP metallopeptidase inhibitor 3)
- FAM117A (family with sequence similarity 117 member A)
- HSPA1A (heat shock protein family A (Hsp70) member 1A)
- TUBB2A (tubulin beta 2A class IIa)
- CITED2 (Cbp/p300 interacting transactivator with ED-rich tail 2)
- CHGB (chromogranin B)
- COL11A1 (collagen type XI alpha 1 chain)
- HMG20B (high mobility group 20B)
- RNASE6 (ribonuclease A family member 6)
- FADS3 (fatty acid desaturase 3)
- DHCR7 (7-dehydrocholesterol reductase)
- BSG (basigin (Ok blood group))
- ATP6V0D1 (ATPase H+ transporting V0 subunit d1)
- GLRX (glutaredoxin)

Decreased expression (76):
AKR1C1, AKR1C2, ALCAM, ALDH1A3, ALDH3A1, ALDH5A1, ANK3, ANXA1, ATF1, ATF5, CCL2, CCNA2, CCND1, CFI, CFLAR, CXCL2, CXCL8, CYP24A1, DKK1, DUSP4, ECPAS, EFEMP1, EGFR, EIF5A, EREG,
FNDC3B, FOSL1, GABPB1, GPX2, GSAP, HDGFL3, HOXA10, IGF1R, KEAP1, LAMC1, MARCKS, MET, NBN, NMI, NRIP1, NSMAF, NUP62, PARP2, PDGFC, PHLDA1, PIR, PLAGL1, PLK1, POLE2, PTX3,
RCN1, RELN, RHOBTB1, RPIA, RRS1, SENP6, SLC39A8, SLC7A11, SLIT2, SMAD3, SPRY2, SRC, SUV39H1, TCERG1, TFPI2, THBS1, TM4SF1, TNS3, TSEN2, UBE2E3, UCHL1, UPK1B, USP22, WDR43, ZBTB38,
ZMYND11

Gene list: BRD-K56957086_-666_A549_6.0_h_10.0_um
